# 6-Chloromelatonin

Organism: Homo sapiens
Source: Enrichr library LINCS L1000 Chem Pert Consensus Sigs
Set type: genes differentially expressed after treatment with a drug or compound
Resource: https://maayanlab.cloud/sigcom-lincs/#/Download

Up-regulated or higher (241):
ABHD10, ACP2, ACP5, ADGRG2, ADGRG6, ADRB2, AGA, AKR7A2, ALDH1A1, ALG6, ALOX5, ANKMY2, AQP9, ARG2, ARL4A, ASCC1, AURKA, BAG3, BANP, BET1, BEX3, BLVRA, BNIP3, BPIFA1, BRD8,
BSCL2, BTN3A1, C1QTNF3, C1R, C1S, CASP4, CBLB, CCL4, CCL5, CCNB2, CCNF, CD2, CD69, CD8A, CDKN1B, CDKN2C, CENPU, CFB, CFH, CLEC2B, CLGN, CLSTN1, COA3, COL15A1, COL2A1,
COL4A5, CPA3, CRELD2, CTCF, CXCL1, CXCL13, CXCL2, CXCL3, CXCL5, CXCL6, CYTIP, DDIT3, DDIT4, DDX23, DERL2, DNAJB1, DPF2, DUSP11, DUT, EGFL6, EML3, ENPP4, ERCC5, ERLIN1, EXOSC10,
EYA1, FAM111A, FBXL5, FGF13, FKBP4, FMOD, FOXM1, GABARAPL1, GALNT11, GBP2, GLCE, GMPR, GNAL, GNG11, GNLY, GPR137B, GZMA, GZMB, GZMH, GZMK, HADH, HEBP1, HMGB2, HOXC10, HSD17B11,
HSPA1A, HSPA6, HSPB1, IFI35, IFNG, IL1R1, IL27RA, INTS6, IRF2, ISL1, ITK, ITM2A, KIAA0232, KLHDC10, KLRK1, LCN2, LGALS8, LMAN2L, LPAR1, MB, MDK, MED8, MFAP1, MMP1, MMP10,
MMP9, MRFAP1L1, MRPL49, MRPS35, MRTFB, MSMB, MT1M, NAV3, NBL1, NDC80, NDN, NDUFB11, NEFH, NELL2, NKG7, NMT1, NOTCH2, NPY1R, NRN1, NSG1, NSL1, ORC5, P3H2, PAGE4, PBX1,
PCP4, PCSK1, PDE4D, PDGFC, PFKFB3, PHGDH, PHTF2, PIK3C2B, PIR, PLAAT4, PLEKHA5, POLB, PPBP, PPIE, PPP2R3C, PPP2R5A, PPWD1, PRAME, PRF1, PRKCZ, PRSS16, PRSS21, PRUNE1, PSMB9, PSMD5,
PTGS2, RAB13, RACGAP1, RARRES1, RBM48, REG1A, REG3A, RESF1, RETREG3, RGS2, RLN1, RNASE1, RPA2, RTN1, RXRA, S100A12, S100A13, S100A4, SAMM50, SAXO6, SDF2L1, SEMA4C, SERPINB6, SERPING1, SFMBT1,
SIDT2, SLC11A2, SLC35A1, SLC35B1, SLC7A11, ST13, STAMBP, STC1, STEAP1, STK38, STMN1, TAF5, TARP, TBL1X, TCEAL2, TCF12, TCN1, TENT5C, TERF2IP, TEX30, TFPI, THBS4, TMEM106C, TMEM127, TMT1A,
TMX4, TRAPPC3, TSC22D1, TXLNA, UCHL1, USP1, VAMP5, VCAM1, WIF1, XCL1, ZBTB5, ZCCHC8, ZFYVE16, ZNF184, ZNF586, ZSCAN31

Down-regulated or lower (245):
ACLY ACTA2 ACTN1 ADAM19 ADAM9 ADGRL2 ADH1B AGPAT5 AGR2 AK4 AKAP1 ANXA3 ANXA6 AP1S1 AP1S2 APLP2 AQP4 ASL ASPN AZIN1 B3GNT2 BAX BAZ1A C7 CA2
CALD1 CANX CCN2 CCND1 CDC50A CDH11 CDR2L CEACAM5 CEACAM6 CHSY1 CLIC4 COL4A1 COL4A2 COL4A3 CTNNB1 CTSD CTSE CTSZ CTTN DDX21 DDX3X DHCR7 DHRS2 DMD DNAJC10
DOK5 DPYSL2 DSP EDN1 EHBP1 EIF2AK2 EIF2S3 EIF3M EIF5A EIF5B ENDOD1 EPB41L2 EXOC5 F2R FABP5 FABP7 FANCL FAR2 FBXW2 FEZ1 FGFR2 FHL1 FLNA FSCN1 FTSJ1
FZD6 GATAD2A GNAQ GNG5 GPC1 GSTP1 HAPLN1 HDGFL3 HMGA1 HMGA2 HMGCS1 HMGCS2 HNRNPAB HNRNPK HSPA4 HSPA9 HUWE1 IER3 IFI27 IFI44L IFIT1 IFT57 INAVA IPO7 IRF8
ISG15 ITGA4 ITGA6 ITGB4 JAG1 KCTD12 KHDRBS3 KLF5 KRT16 KRT19 KRT6B KTN1 LAPTM5 LGALS1 LGALS3 LGALS3BP LGALS4 LOXL1 LTBP2 LY86 LYPLA1 MACF1 MARCKS MFAP5 MGAT4B
MICAL1 MOXD1 MSN MYBL2 MYH10 MYH9 MYL9 MYO1B NAA15 NACC2 NEDD9 NOLC1 NOP16 NQO1 NREP NTM OAT OSBPL3 PAICS PAWR PBX3 PDGFA PEA15 PHKA1 PILRB
PLAT PLN PNMA2 PODXL POLR2K POSTN PPP1CB PPP1R14B PRNP PRSS12 PTER PTX3 PXDN PXN RAB11FIP1 RAB1A RAB31 RAB3B RAB5C RASSF2 RGS4 RGS5 RHOBTB3 RNASET2 RNF128
RPF1 RPIA RPRD1A RPS27L RTN4 S100A14 S100A7 SAMD4A SCG2 SDC2 SENP6 SERPINB5 SERPINE1 SFTPA2 SFTPC SGCE SLC1A3 SLC25A32 SLC26A2 SLC39A14 SLC39A4 SLC39A6 SLC4A4 SLC7A1 SORL1
SPARC SPIN1 SPRY2 SPRY4 SPTBN1 SQLE SRPX SRSF1 STEAP3 STX1A SUCLG2 SYBU SYNJ2 TAF10 TAGLN TAGLN2 TCF7 TENM4 TGFA THBS1 THBS2 TKT TMEM131L TMEM230 TOMM20
TP53 TPM4 TRAM1 TRIM22 TSPAN7 UBE2E1 UBE2G2 UBR5 URI1 VASP VAT1 VCL WSB2 YBX3 YME1L1 YWHAB ZEB1 ZMAT3 ZNF665 ZYX
